Organism: Homo sapiens
Source: Enrichr library LINCS L1000 Chem Pert
Set type: genes differentially expressed after treatment with a drug or compound
Resource: https://clue.io/

Up-regulated or higher (16):
GULP1, PDZK1, ADIRF, DKK1, ADAT1, SFN, TP53, ADAMTS1, HPGD, PLEKHM1, ESR1, MME, CRIP1, TFAP2B, SOCS2, DARS1

Down-regulated or lower (35):
BUB1B, PDLIM5, NOTCH2, PAWR, CXCL13, NFATC3, FZD7, RGS1, MAFB, MARCHF6, LCN2, SLC2A5, CCND2, HOPX, S100P, TOX3, CHI3L1, SOX9, SLC1A3, IRS2, LMO4, CKS2, SLC5A3, MLPH, PDIA3,
PACSIN2, BMP7, VCAN, LEF1, NOTCH2NLA, GPATCH8, SORD, GABBR2, GJA1, CRELD2

Gene set: LJP008 HA1E 24H-decitabine-3.33
